Monuron 8800 rat GSE51163 sample 2470
Rattus norvegicus, Enrichr library Drug Perturbations from GEO

Study: GSE51163
Set type: genes differentially expressed after treatment with a drug or compound
Resource: http://www.ncbi.nlm.nih.gov/geo/

Up-regulated or higher (324):
A1cf, A2m, A2ml1, Aacs, Abcc2, Abcg3l1, Abhd5, Acadsb, Acat2, Ackr5, Acly, Acmsd, Acox3, Acyp2, Adgrg1, Adora2b, Afap1l2, Agfg2, Ahctf1, Akr1b7, Akr1c8, Aldh1b1, Ammecr1l, Angptl4, Apoa4,
Apob, Apol3l1, Apol9a, App, Aqp1, Arhgap15, Arhgap25, Arl15, Armcx1, Armcx2, Arsk, Asah1, Atf2, Atrx, Atxn1l, Bbc3, Bcl2a1, C4a, C5, C6, Cadps2, Casp1, Casp12, Cast, Cav2,
Ccn2, Ccnf, Cd200r1, Cd48, Cd53, Cd5l, Cdc14a, Ceacam1, Cfh, Chp1, Clcn4, Clec14a, Clic1, Col5a2, Cotl1, Cpq, Crem, Csrp1, Ctla2a, Cul2, Cxcl13, Cxcl9, Cyp2j3, Cyp3a9, Cyp4a8,
Dab2, Ddhd1, Ddx3x, Dpyd, Dram1, Dusp4, Efna1, Eif1a, Elmod2, Elovl5, Elovl6, Emb, Evi2b, Fabp4, Fabp5, Fam110b, Fam117b, Fam89a, Fasn, Fcgr2b, Fcmr, Fer, Fermt3, Fgl1, Fhit,
Fut8, Fxyd2, G6pc1, G6pd, Galp, Gas6, Gbp2, Gbp4, Gck, Gfap, Gfra1, Ghr, Gimap4, Gimap5, Gnai1, Gnai3, Gnb4, Gng5, Golph3, Gpbp1, Gpm6a, Gpr108, Grem2, HIST1H4B, Hand1,
Hao2, Hars1, Hgf, Hmcn1, Hmgcr, Hnrnpa1, Ifih1, Ifit1, Ifitm3, Ift80, Igfbp7, Igtp, Il13ra1, Il18bp, Il1a, Il1b, Immp2l, Inhbc, Insig1, Irak3, Irs3, Isg15, Itgb1bp2, Kap, Kcnj8,
Klrg1, Lcn2, Ldlr, Leng9, Leprot, Lgals1, LILRB3L, Lin7a, Lman1, LOC100362543, LOC100362824, LOC100363700, LOC100365221, LOC100912383, C18h18orf54, Depp1, Akap19, Mup18, Tedc1, Lrp6, Ltc4s, Ly6c, Lyst, Map2k6, Mapk9,
Mars1, Mcl1, Me3, Meis2, Met, Mfap3, Ifgga2l1, Mitf, Mllt3, Mmut, Mnda, Mpeg1, Mpzl1, Ms4a6a, Mtmr7, Mug1, Mup5, Mx2, Myh10, Myh9, Nampt, Nap1l3, Nat1, Nat8b, Nedd4,
Nek5, Nfe2, Nherf1, Nid2, Nnmt, Nox4, Npdc1, Npl, Nr0b2, Nr3c1, Nxt2, Oas1a, Oat, Oga, Ogn, Onecut1, Oxct1, Palm2akap2, Papss2, Parp14, Pcmtd1, Picalm, Pik3r1, Pilra, Pklr,
Plaat3, Plce1, Plvap, Ppp1r3b, Ppp2r2b, Ppp2r3a, Ppp3r1, Prim2, Procr, Prtfdc1, Ptpn18, Rassf10, Rec114, Ecrg4, Larp4-ps1, RGD1309362, Resf1, Rig1, Ripply1, Rnf144a, Ros1, Rsrc1, Rsrp1, Rtn4, Rtn4ip1,
Rtp4, S100a11, S100a6, S100a9, S100g, Scaper, Scd, Scfd2, Schip1, Sds, Sebox, Sema3d, Septin2, Serpinb9, Sh3bgrl, Sh3gl3, Shisa3, Slc22a25, Slc22a8, Slc25a21, Slc25a30, Slc30a1, Slc34a3, Slc43a2, Slpi,
Smarca1, Smg6, Socs2, Socs3, Spn, Spsb4, Srd5a1, Ssr3, Ssx2ip, St6gal1, Stac3, Steap4, Stx2, Sult2a2, Sytl2, Taf1, Tceal1, Tenm2, Tent5a, Tesc, Tfec, Tgm1, Tgoln2, Thrsp, Tmem144,
Tmem163, Tmem178a, Tmem47, Tmem50b, Tnfrsf11b, Tpm4, Trhde, Trim21, Trim5, Ttc14, Ugt2a1, Usp18, Vim, Vps13b, Vps13c, Vps41, Wfdc21, Xiap, Xk, Zfp317, Zfp62, Zfp655, Zfp955a, Zfp260

Down-regulated or lower (276):
Stmn1, Sbno2, Dnph1, Rpl39l1, Amd1, Ptprn, Stn1, Il1rn, Spata7, Slc1a4, C12h12orf43, Rgs5, Atoh8, Tbce, Ciapin1, Acot4, Serpina7, Pfkl, Cdkn1c, Tmem265, Gde1, Gemin6, Mul1, Kiaa1671, Bcat2,
Glyatl2, Mpzl2, Them4, Ep400, Abcd1, Ankrd33b, Gclc, Rsph9, Calr3, Adh1c, Cln6, Smim24, Stk38l, Nr1i3, Vnn1, Srrd, Usp2, Arhgef2, Slc22a5, Slc25a37, Amhr2, Camta2, Rbm38, Ctu2, Patz1,
Cyp17a1, N4bp2l1, Coch, Dmwd, Tfpt, Ephx1, Irak2, Slc25a28, Kifc2, Bcl7a, Zfp703, Mex3b, Rangrf, Fam120c, Slc7a5, Itga5, Abhd14a, Adh4, Pex11a, Acsm2, Dact2, Pdzph1, Tmem120a, Fgf21, Gstt1,
Cryl1, Htatip2, Plekhg5, Aldh1a1, Neil1, Gpx2, Slc25a42, Tmem106c, Mybbp1a, Lto1, Zdhhc7, Wfdc3, Slc38a7, Ppcs, Mapre3, Tsc22d2, Pmepa1, Esrra, Vwa1, Psat1, Decr1, Purg, Ugt2b1, B4galnt1, Asns,
Bcs1l, Fuom, Gpr19, Tada2a, Cyp2b2, Bhlhe41, Tgfbrap1, Ccdc174, Cidea, Gipc2, Slc25a33, Tfap4, Serpina5, Acot3, Frs3, LOC100365070, Krtcap3, Mrpl38, Ccnb2, Ephb6, Cldn14, Cd300a, Rnf34, Nol6, Zfyve19,
Prr5, Neurl3, Abcc4, Dhx30, Traf4, Tfeb, Pir, Msl3l2, Ddah1, Cacna2d3, Sars2, B4galt3, Plpp7, Rab30, Gar1, Miip, Csrnp1, Snhg4, Gstm3, Abcb6, Haus4, Crlf3, Ppcdc, Hnf1b, Col6a2,
Trib3, Tmem82, LOC100361467, Adam15, Slc37a1, Slc34a2, Wdr4, Rrp7a, Itgal, Iqsec2, Capn15, Cdc50b, Slc6a9, Eri2, Ccdc134, Pop1, Polr1e, Sec31a, Akr1b15, Tma16, Pttg1, Smyd5, LOC100912806, Ech1, Adh7,
Rmdn2, Selenow, Kxd1, Egr1, Chac1, Glod5, Bdh2, Gstp1, Myc, Ccdc120, Tmem14a, Phgdh, Bcl6, Klf16, Hspb1, Dolpp1, Wdhd1, Dapp1, Pdgfa, Mettl13, Pim2, Slc27a4, Actr5, Cyp1a1, Cracr2b,
RGD1565975, Kifc3, Lrsam1, Cyp8b1, Fn3k, Ugt2b7, Srsf4, Abcc3, Cblb, Tmem41a, Slc17a3, Aig1, Noct, Slc22a15, Trim3, Gsta3, Parp16, Acsm3, Ccdc61, Trub1, Iqsec1, Igg-2a, Ntaq1, Ppp2r1b, LOC690734,
Gadd45g, Tlcd1, Spin2a, Tp53i13, Slc16a6, Tcf7, Scaf1, Reep6, Suv39h1, Rab11fip4, Neu2, Cdkn3, Pla1a, Akr7a3, Crat, Tead2, Pla2g12a, Mt2, Kiaa1958, Nqo1, Ephx2, Rusc2, Tsku, Thnsl1, LOC100363606,
Cc2d1b, Srxn1, Mcrip1, Hsdl2, Smpd3, Sharpin, Ankrd54, Ren, Nup85, Prmt2ip, Aaas, RGD1306928, Zyg11b, Top3b, Bcar3, Tgfa, Id1, Entpd5, Pomt1, Mdc1, Slc13a4, Gstt3, Rhobtb1, Brf1, Slc13a3,
Pcp4l1
